Cd4 Treated As1842856 Dmso GSE129522 1
Homo sapiens, Enrichr library RNAseq Automatic GEO Signatures Human

Study: GSE129522
Set type: genes differentially expressed between conditions of a GEO RNA-seq study

Up-regulated or higher (250):
ABC13-47488600E17.1 ABHD4 ABTB1 AC093642.5 ACACB ACER2 ACRBP ACVR2B ADAMTS10 ADHFE1 AKR1C3 ANKRA2 ANKZF1 ANTXR2 ARAP3 ARRB1 ARRDC5 ATAD2 ATG13 ATG14 ATOSA ATXN7L1 AUH BBS2 BCAS3
BCL2L11 BEX4 BMF BNIP3L BSDC1 BTBD8 BTD CACNA1I CALCOCO1 CAPN3 CARD8 CBX7 CCDC28A CCNDBP1 CCNG2 CCPG1 CD244 CDC42BPB CDC42P5 CDK19 CENPC CEP68 CHD6 CHIC2 CHMP1B
CHST12 CILK1 CLIC5 CNPY4 COQ8A CORO2A CREBRF CRIP2 CRLF3 CTDSP2 CTSF DCAF8 DENND3 DHRS3 DHX40 DNAAF11 DORIP1 DPEP2 DPYSL2 EAPP ELF2 ERBB3 ERCC6 ERN1 ERO1B
ESR1 FAM227B FAM229A FAM32BP FAM8A1 FBXL20 FBXO25 FBXO32 FCMR FGF9 FOXO4 FRAT1 FRAT2 GABARAPL1 GARRE1 GKAP1 GNB5 GP5 GPA33 GPR146 H1-3 H1-5 H4C15 HDAC5 HHAT
IGF1R IL10RA JMY KBTBD2 KCNA3 KCNC4 KIF22 KIZ KLC4 KLF7 KLHDC2 KLHL24 KLHL3 LMBR1L LY9 MAML3 MAPK8 MARCHF3 MARCHF8 MARF1 MAT2B MBTPS1 MCM7 MKRN1 MOB3C
MORN3 MSL3 MTERF4 MTMR14 MTURN MXD1 MXI1 MYBL1 MYH11 MYOM1 N4BP2L1 NATD1 NBR1 NCAPH NDE1 NDRG1 NFIA NKAPP1 NPIPB15 NR1D2 NUAK2 NUB1 NUP62CL OSBPL2 OSER1
OTULINL PAIP2 PAOX PAQR8 PARN PASK PBXIP1 PCMTD1 PDCD4 PDE3B PDK3 PELI2 PHF10 PHF12 PHLPP1 PIH1D1 PIK3CG PIM1 PIM2 PLAC8 PLEKHM3 PNPLA7 PNPLA8 PNRC1 PPP1R16B
PPP3CA PSEN1 PTGR3 RAB33B RAB37 RAB40B RALGPS2 RASA3 RMI2 RNASET2 RNF125 RNF144B RP1-130L23.1 RP11-175P13.3 RP11-553L6.3 RSPH1 SARAF SATB1 SDAD1P1 SDHA SDK2 SGSM1 SLC23A1 SLC36A4 SLC4A7
SMAP2 SNED1 SNRK SPSB3 SPTBN1 ST3GAL1 ST6GALNAC2 ST8SIA4 STING1 SWT1 SYNM TAGAP TCP11L2 TGFBR2 TGIF1 TMEM243 TMEM45B TMEM59 TMEM63A TMTC2 TMX4 TRANK1 TSC22D3 TTC32 TUBD1
UBALD1 UBALD2 UBL3 USP3 VIPR1 VWC2L WDR45 WDR48 WDTC1 WIPI2 WSB1 XPC YPEL2 YPEL4 YPEL5 ZBP1 ZBTB18 ZBTB20 ZC3H12D ZMYM3 ZNF740 ZNF792 ZNF80 ZNF815P ZSWIM6

Down-regulated or lower (250):
PER3, MARS2, GLMP, MPDU1, UGCG, DEGS1, PAK1IP1, HIC1, NME1, STXBP1, ODF2, HEXB, SLC25A33, SCLY, CCT3, CD7, COPRS, HYOU1, ITPRIP, SLFNL1, SLC7A5, SPAG1, SEC24D, AARS1, SLC38A7,
CDK4, AKR1A1, DCTPP1, MRTO4, SFXN1, METAP1D, APEX2, GAPDH, ENO1, TMEM135, PFAS, PYCR1, ATP6V0A1, TSPAN12, FIG4, PPA1, CYP27B1, FAM156A, TXLNA, CTPS1, CLPB, HSPH1, ZBED4, RIOK1, RBM19,
SLC5A6, STOML2, FASLG, SLC7A1, TRPC3, BMP2K, BNIP1, RP11-114F3.5, RPLP0, YARS1, RRAGD, NOP16, SLC3A2, DIAPH2, CAMK2D, URB1, AZIN1, MTHFD2, RRP1B, NPM3, PUS7, PSMG1, PDSS1, CNNM1, RNF175,
MRPS25, ATP1B3, GNL2, CCDC86, SENP3, FLCN, RYR1, LRRC8D, FICD, SUSD1, PSMD1, PSAT1, PRNP, PPRC1, TNF, SCFD2, LRRC59, STIP1, SEC61A1, NDFIP2, GDF7, RASGRP4, OLA1, RCC1, GFOD1,
CARS1, GARS1, MRPL37, ERI1, PNO1, TNS4, LSM2, SLC38A5, SCD, TRMT1, PES1, SLC39A14, ARHGAP31, RRS1, GDF10, SYNJ2, SLC25A5, CLN6, ARL8B, PSMD14, WDR43, LTV1, DPP3, MYO1G, PDCD11,
TNFSF11, NSMF, PFKFB2, ACTN4, SEC13, RAB25, MAT2A, KPNA2, FOXRED2, PGM2L1, SRM, PLD6, SLC35B2, WDR77, AC141586.5, HRH2, CAD, PTPN6, GSAP, CCT6A, UBE2G2, CTSC, TIMELESS, SIPA1L2, SHMT2,
METTL1, NLE1, AP1AR, NRP2, TEF, LRP8, ZNF764, PPP1CC, RPIA, GTF2H4, QPCT, LANCL2, SLC9A5, ZGLP1, PMM2, ZUP1, APOBEC3D, SLC29A1, NUTF2, DNAJB11, ARMC6, MTCH2, CSF1, PER2, HK2,
SLA, SFXN4, NOL6, RGS16, CST7, HTT, ALKBH2, MIEN1, HMBS, PGAP2, RCN3, PHB1, EIF2S2, AHSA1, ADCY3, IPO4, URB2, ENOPH1, GTF2F2, FABP5, URM1, MARS1, EARS2, CTSA, NOM1,
CPEB4, IARS1, EPAS1, RP11-407P15.1, GSR, VARS1, MTHFD1L, POFUT1, RRP12, PDCD1, RP11-134G8.6, XPOT, CLTA, APOBEC3F, ADD2, ABCB6, AEN, FKBP1A, SMIM10L2A, ATP6V0E1, ZMAT3, TOMM22, UBE2J1, SLC1A5, CLTC,
GTPBP8, SLC2A8, SNX10, EIF4G3, BZW2, SLC16A6P1, PMAIP1, GFI1, TMEM185B, CDC16, TNFRSF10A, TATDN2, TMEM97, NOP56, FDXACB1, POLR1A, TSEN15, CH507-9B2.5, IPO7, AGPAT5, NME2, NEU1, AHCY, SLC16A1, IMPDH2
